Organism: Homo sapiens
Source: Enrichr library FANTOM6 lncRNA KD DEGs
Set type: genes differentially expressed after knockdown, knockout, mutation or overexpression of the named gene
Resource: https://fantom.gsc.riken.jp/6/

Down-regulated or lower (5):
MT1E, MT1X, PBX3, PTGS2, SLC39A10

Gene list: LINC00886-ASO_G0240875_04-DEGs
